Silenced gene: DBN1
Species: Homo sapiens
Database: CM4AI KOLF21J CRISPRi Gene Perturbation Atlas, Harmonizome

Up-regulated genes (194):
ABCA13, ABCC9, ACAD10, ACVRL1, ADAM7, AGR2, AKIRIN1, ANXA1, AQP1, AQP4, ARGFX, ARHGEF26, ARL15, ARX, BCL2L15, BIRC3, BRDT, BTBD19, C11orf91, C17orf113, C22orf42, C8G, C9, CAMK2D, CCDC124,
CCDC148, CCDC68, CCL27, CCN1, CFAP210, CLDN14, CLEC1A, CLEC4A, CLEC7A, CLIC3, CLIP4, CMTM5, COL11A2, COL27A1, COQ10A, CS, CSTL1, CTLA4, CYP2C9, DBX2, DDIT4L, DDX4, DEFB107B, DHX37, DMPK,
DQX1, EDN3, EEF1AKMT2, EFCAB12, EGR4, EIF2S3, EPX, FABP1, FABP12, FAM228A, FIBIN, FUT5, GALNT6, GAMT, GARIN5A, GID8, GLT6D1, GNAI2, GNLY, GPD1, GRAMD1C, GREM1, GREP1, GSDMC, HDHD5,
HIGD1A, HIPK4, HYAL4, IFI27L1, IFIT2, IGFBP7, IGIP, IKZF3, IL11RA, IL19, IL4I1, ITIH2, IZUMO3, KCNA7, KCNJ15, KHDC3L, KIAA1210, KIAA1755, KLLN, KRT19, LAMB3, LCORL, LGI1, LPA, LRRC31,
LRRN1, MGAM, MID2, MLXIP, MYBPC2, MYH7B, MYL3, MYOM2, NACA2, NANOS3, NAT16, NGB, NIT2, NR5A1, NRROS, NT5C1B, NYAP2, OLIG1, OR13A1, OR2AT4, OR6F1, OSBPL5, PAGR1, PBOV1, PCDH19,
PCDHGA12, PCGF1, PDCD6, PHF11, PITX3, PKD2L2, PLVAP, POU2AF1, PP2D1, PRB1, PRXL2B, PTGER3, PTPN22, RAB23, RANBP3L, RAPSN, RBL1, RBP4, ROBO2, RTL5, SAFB2, SAMD5, SCGB1A1, SELPLG, SEPTIN11,
SFTPD, SIM2, SKOR2, SLC12A3, SLC30A4, SLC6A12, SMPDL3A, SMYD1, SNX33, SOBP, SOX4, SPATA25, SPATA31H1, SPMIP10, STING1, STMND1, SYNE3, TAGLN3, TCF23, TCIM, TEX264, TEX53, TH, TIGD2, TLR7,
TMC2, TMEM45B, TMPRSS7, TMT1B, TNFAIP8, TSPAN1, TTC36, TUBA3D, TUBB8, TUBD1, WDR64, WSCD2, ZBTB16, ZBTB38, ZCCHC14, ZNF431, ZNF446, ZNF483, ZNF492
